Set: Tolcapone_SW 1088
Species: Homo sapiens
Database: Harmonizome dataset Tahoe Therapeutics Tahoe 100M Perturbation Atlas
Description: Tolcapone perturbation in SW 1088 cell line (Tahoe Therapeutics)
Set type: drug perturbation
Association: gene-drug perturbation associations by differential expression of gene following drug perturbation
Measurement: gene expression by RNA-seq

Increased expression (100):
COL6A3, MYH9, ZSWIM6, IGFBP3, HMGA2, AGAP1, TNS3, FN1, HIPK2, NRXN3, STC1, VEGFC, KYNU, PSD3, ITGA2, GLIS3, AKAP12, CDH13, COL5A1, FNDC3B, EXT1, MACF1, EGFR, GOLGB1, SEC31A,
EFNA5, IMMP2L, HNRNPA2B1, PTGES2, PLOD2, MICAL2, FNIP1, LOXL2, ATXN1, COL7A1, INTS6, SMAD3, PFKFB4, TRIO, HDLBP, LAMB1, SERPINE1, MYOF, RERE, FLNA, MKLN1, PMEPA1, SPOCK1, PRKCA, SEPTIN9,
NR3C1, PKM, FTH1, SPTBN1, MBD5, GSE1, ARHGAP24, ITGB3BP, ACTN4, LHFPL2, DNAH11, MBNL1, JARID2, GFPT1, GLS2, FAM20C, SND1, NAV1, DSCAM, ROBO1, HSP90AB1, ANO6, CRIM1, UBR5, F3,
LRRFIP1, CD44, LIMS1, CTNNA1, TBC1D5, ALK, SLC4A7, TFPI, CDH11, BACE2, SETBP1, BBS9, XPO1, ANKRD17, ATP2B1, SMYD3, GFPT2, AHR, ITPR1, GNB1, FBXL7, NCOR2, RBFOX2, TEAD1, RUNX1

Decreased expression (100):
HLA-B GAPDH TMSB10 HSPA5 B2M MT2A SPARC TPT1 COL1A2 COL1A1 PTMA ZC3HAV1 FTL CALR SDC4 H3-3B RPL11 SERPINE2 HLA-C RPL34 RPS12 HIF1A S100A10 MARCHF6 RPS27A
HLA-A ATP13A3 S100A6 GNAS RPL35A TMEM158 RPS24 RPL31 PGK1 CALD1 EGR1 ACTG1 TFPI2 SEC22A RAB6A GOLGA4 VIM UGCG TAF1D TIMP1 COL3A1 RPS6 RPLP2 S100A9 CALU
RPL5 RPL27A RSAD2 RPL36 ATF6 FAM162A TAX1BP1 RPS3 EPS8 RPL4 RPS13 CYP1B1 PIK3C2A HOOK2 RBM25 VCAN NOP58 EIF1 RACK1 IFIT3 SEPTIN2 ZFC3H1 RPL37A CHCHD2 WSB1
ZC3H15 EIF5B KLF6 RPL19 GORASP2 ADM TOMM7 RSF1 KMT2A AUTS2 PLAUR TM9SF3 POTEF ENO1 HNRNPR RPS21 ENO2 RPL9 GRB10 NRG1 GPRC5A TPM4 RPS15 TP53 EMP3
